Organism: Mus musculus
Source: Enrichr library RNAseq Automatic GEO Signatures Mouse
Set type: genes differentially expressed between conditions of a GEO RNA-seq study

Up-regulated or higher (249):
1810065E05Rik, 4930523C07Rik, 9830107B12RIK, Abcb1a, Abhd6, Ace, Adamts14, Adamts6, Adgrg5, Akap8l, Ankrd10, Anxa1, Anxa8, Ap1s3, Armc3, Atp1a3, B4galnt1, Bin1, Bloc1s2-ps, C1qtnf6, Ca2, Camp, Ccdc88c, Ccm2, Cd177,
Cd200r3, Cd69, Cdc20b, Cdkn1b, Ceacam10, Cebpe, Chpf, Chst12, Cish, Cited4, Cnga1, Cox20, Cpne7, Crtam, Ctse, Ctsw, Cyp4f18, Dedd2, Dgka, Eif3f, F2rl2, Fam107b, Fam169b, Fau, Fcrl6,
Gata3, Gdf11, Gimap1, Gm10155, Gm10240, Gm11824, Gm12411, Gm12852, Gm13283, Gm13370, Gm15427, Gm16077, Gm17669, Gm3355, Gm4149, Gm4332, Gm5305, Gm5541, Gm5805, Gm7536, Gm7565, Gm9794, Gm9843, Gpr132, Gpr55,
Gpr68, Grap, Grcc10, Gypc, Gzmc, Gzmm, H2-Q6, H4c17, Hsh2d, Ifi206, Ifi208, Igflr1, Igkv14-126, Ikzf4, Il16, Il18rap, Il2rb, Inpp4b, Ints6, Irf4, Kcnh2, Khdc1a, Khdc4, Klhl30, Klk8,
Klra1, Klra13-ps, Klra14-ps, Klra4, Klra5, Klra6, Klra7, Klra8, Klra9, Klrb1, Klrb1a, Klrb1b, Klrb1c, Klrb1f, Klrc1, Klrc2, Klrd1, Klre1, Klri2, Klrk1, Krtcap3, Ldb1, Lrif1, Ltb, Ly6c1,
Lpcat4, Mpo, Myo1h, Ncr1, Ndufa6, Nfe2, Ngp, Nop53, Nphs1, Tec, Nrgn, Nsg2, Nxpe3, Osbpl5, P2ry10, Padi2, Pbxip1, Pde3b, Phactr3, Pi16, Pim2, Plp2, Ppm1j, Mbp, Prkca,
Prpf38b, Prr36, Ptpn4, Rabgap1l, Ramp1, Rbm12b1, Rdh12, Retnlg, Rhof, RP23-179K7.3, RP24-459A4.4, Rp9, Rpl15-ps3, Rpl17-ps1, Rpl17-ps10, Rpl18, Rpl18a, Rpl19-ps1, Rpl22, Rpl23, Rpl23a, Rpl23a-ps3, Rpl27a, Rpl28, Rpl28-ps1,
Rpl30, Rpl31, Rpl36-ps12, Rpl36a, Rpl37, Rpl37a, Rpl37rt, Rpl38, Rpl39, Rpl7a-ps5, Rplp2, Rps15, Rps16, Rps16-ps2, Rps20, Rps21, Rps23, Rps26, Rps27, Rps27rt, Rps28, Rps3a1, Rps4x, Rps5, Rps6ka1,
Rps7-ps3, Rps9, Rpsa-ps10, S1pr4, S1pr5, Samd3, Scrg1, Sct, Septin6, Serpinb10, Serpinb9b, Sh2d3c, Shisa5, Sidt1, Slain1, Slc25a53, Slc2a3, Sms, St8sia4, Stap1, Stat4, Tagap, Tbx21, Tespa1, Tmem254,
Tmem263, Tmsb10b, Tmsb15l, Tnni1, Traf3ip2, Trav12-1, Trav4-4-dv10, Trav7-3, Trdv4, Trim12a, Trim59, Trmt112, Tspan32, Txk, Uba52rt, Uba52, Ugcg, Usp11, Usp20, Utf1, Xcl1, Zfp1002, Zfp622, Zmat4

Down-regulated or lower (250):
A930011G23Rik, Aagab, Abcg1, Acer3, Aco1, Acp2, Adam17, Adam9, Adap2, AI607873, Akap1, Alpk1, Mak, Anxa5, Apobec1, App, Arf2, Arhgef16, Asah1, Atp13a3, Atp6v0c, Atp6v1a, Atp6v1b2, Atp7a, Atp8a1,
C9orf72, Ccdc22, Cd300ld4, Cd302, Cd38, Cdv3-ps, Cenpb, Cept1, Ckb, Cln8, Cluh, Cmklr1, Cmtm4, Coprs, Coq7, Cpne2, Crppa, Ctbp2, Ctnnbip1, Ctsa, Ctsb, Ctsc, Cttnbp2nl, Cxcl16, Cyfip1,
Cygb, Cyp20a1, Cyp4v3, Cysltr1, Dab2, Daglb, Dhrs1, Dnajb13, Dnajb6-ps, Dnase2a, Dock4, Dock7, Dpagt1, Dpp7, Dram2, Dusp3, Erlin2, Etv5, Ext1, F7, Fam76a, Fcgr2b, Ferry3, Fez2, Fnip2,
Frmd4b, Frrs1, Fsbp, Ftl1, Rufy3, Fzd7, Galc, Gas2l3, Gatm, Gm13292, Gm14393, Gm15590, Gm2635, Gm28437, Gm4204, Gm44126, Gm5526, Gnpda1, Gpr146, Gusb, H1f0, Hip1, Hk3, Hmox1, Homer1,
Hook2, Hoxa1, Hs2st1, Hsd3b7, Idh2, Il13ra1, Il22ra2, Il33, Itpripl2, Kat2b, Kcnk13, Kcnk6, Kif3b, Lacc1, Lamp2, Lgals8, Litaf, Lpl, Lratd1, Lrrc25, Ltbr, Maf, Mafb, Mafg, Man2a1,
Map3k20, Map3k8, Marchf8, Mblac1, Mfsd1, Mfsd11, Mitf, Mmp13, Mmp19, Mospd2, Mpc1-ps, Msr1, Mt1, Myof, Myoz1, Nagk, Nceh1, Nfxl1, Niban1, Nkiras2, Nlrp3, Nr1h3, Nrp2, Ocrl, P2rx4,
P2ry13, Parvb, Pctp, Pdxk, Pik3c2a, Pla2g4a, Plcl1, Plekhb2, Plekhg4, Plin2, Plxna1, Prkar2a, Rab31, Rab32, Rab3il1, Ralb, Rarres1, Rbsn, Rcan1, Renbp, Rgl1, Scamp1, Sectm1a, Sel1l, Sema6b,
Serpinf1, Sestd1, Sgk3, Sgpl1, Sh3pxd2b, Shtn1, Slc11a1, Slc12a7, Slc15a2, Slc15a3, Slc23a2, Slc30a9, Slc35f5, Slc35f6, Slc36a4, Slc37a2, Slc38a12, Slc39a1, Slc3a2, Slc43a2, Slc45a4, Slc6a6, Slc7a7, Slc7a8, Slc8a1,
Snx2, Snx25, Soat1, Sppl2a, Spred1, Srxn1, St3gal4, Steap3, Steap4, Stk3, Stx12, Tbc1d13, Tbc1d2b, Tbxas1, Tcf7l2, Tcirg1, Tent2, Tent2-ps1, Tfec, Tgm2, Themis2, Tlr4, Tlr8, Tmem106a, Tmem268,
Tmem65, Tnfaip2, Tnfrsf11a, Tnfrsf21, Tns3, Tpcn2, Treml6, Trim30c, Twf1, Txnrd1, Uap1l1, Ubtd1, Ugp2, Unc13b, Usp12, Usp2, Uxs1, Vill, Washc5, Wdfy2, Wdr41, Wdsub1, Zfp281, Zfp69, Zswim6

Gene list: Cd45 Groups Hydrodynamic Transfections GSE120163 3
Study: GSE120163
